Set: BRD-K36883526
Species: Homo sapiens
Database: Harmonizome dataset LINCS L1000 CMAP Chemical Perturbation Consensus Signatures
Set type: small molecule perturbation
Association: gene-small molecule associations by differential expression of gene following small molecule perturbation
Measurement: gene expression by L1000 assay

Increased expression (196):
ZNF518A, NAP1L2, ADNP2, ERCC6L, NUP50, MORC3, ZMYM4, KLF11, DDX6, CD2, KRT13, COL6A3, DOP1A, FZD7, THUMPD1, SOCS6, APOM, DYRK1A, GCNT2, GLOD4, BIRC2, LCK, GLUD1, GZMK, RAC1,
HMGN2, SIRPG, KIF4A, HAUS3, ZCCHC8, KBTBD4, RIPOR2, DIO1, MCM9, HNRNPM, TAF5, PBX1, USP21, ZNF84, CNOT9, ERLIN1, FYB1, ACKR1, UBE2D3, DDX1, FECH, DCLRE1A, HMGN3, MAPRE1, ZNF638,
DCAF8, CHFR, WDFY3, CD4, BICRAL, CHMP3, ZNF442, REST, SF3B3, BLTP3B, TTI2, S100A8, SOCS5, RERGL, NUP153, YTHDF3, MRPL49, IMPACT, UBP1, TAT, DDI2, MFAP3, ACADSB, RASA1, ACKR5,
HMGXB4, HMG20A, TRMT5, PIK3C2G, PPP4R2, MTARC1, FOXM1, SIRT1, CASC3, DHX29, BTAF1, DHX15, SAGE1, ZNF764, ALDH8A1, CXCL9, RBFOX2, SGMS1, EPHX2, CLK4, FBXO7, PPP1R8, SHQ1, MINPP1, BCL11B,
COL2A1, ZNF142, IL1RN, ALMS1, CRTAM, KDM3B, CEBPD, SLC25A16, MIOS, NHLRC2, CCDC88C, LIN7C, HHIPL2, CDC73, ARHGEF12, IL10RA, SALL1, HNRNPH2, PPARGC1A, PIK3C3, QRICH1, PPP4R3B, STK26, ZBTB5, CYP3A43,
NAV3, NRN1, SLC22A3, CHUK, CCL4, INTS6, SBNO1, LTF, RSBN1, METTL4, ADH6, SETD2, SLC34A1, MPHOSPH10, ALG6, NXF2, DBF4, CCL23, EDDM3A, LRAT, APOOL, BCKDHB, CHST10, ZCCHC2, E2F6,
SERPINF1, SLTM, LARP4, RNF38, ATAD2B, UBR7, CABYR, ARCN1, KRT15, PLK4, AQP3, CDCA8, SRSF3, MRFAP1L1, SIKE1, TATDN2, TOPORS, PAH, PHF3, H2AZ1, DAZL, ZFP69B, CD3D, TRAPPC11, BBS9,
MFAP3L, DGCR8, MAPK6, DEFA4, UBE2Z, WRN, ZNF174, ALB, GOLGA4, ADAM22, RRN3, PLAA, SNX6, LRRC8B, RPS6KC1, CDK8, G3BP2, ZNF492, GON4L, TRA2B, TOR1AIP1

Decreased expression (234):
FCHO1, SERGEF, HMOX2, BDH1, DENND3, SOX4, POM121, CTTN, ABCF2, MEGF8, PPP5C, CAPN5, CDHR5, ZNF224, PROCR, ADAM17, GIPC1, EXD3, PALMD, CAMK1D, ELAVL1, KLK8, RGCC, EDN1, HTR1E,
LAMTOR2, AGPS, TUBA8, APH1A, NT5C, SIGMAR1, MAPK14, B3GNT3, ZNF205, NOP14-AS1, ELAVL3, IFT57, IQSEC3, UNC93B1, ITGB3, KDM4B, CYB5B, DOK5, BBC3, EPN1, CALR, CBLC, SLC6A4, RASSF7, UTRN,
PRKCD, RHOC, BAX, PEX16, PAFAH1B3, ITGB4, KLK7, TMEM160, ZNF706, CYP46A1, KLF4, EPS8L3, DDA1, CDC37, NAA10, FKBP5, CARHSP1, PRNP, TUBBP5, CELF3, ARRB1, MPST, FABP2, SGCE, SLC6A11,
PLAAT3, MRPS12, INHBC, ZNF428, NPR1, LAMA3, PML, CNPY4, COG4, FADS3, TSHZ2, SIRT2, AQP8, AP1S1, TTPAL, CYP11B2, COL8A1, ROBO3, PDCD5, TBXA2R, SAMD14, MORN1, JPT1, PARD6A, SLC39A4,
MOSPD3, HTR3A, BAD, ST6GALNAC4, MNMIP1, RUFY2, RAPGEF1, MEG3, LRRC42, KLK10, CLPP, FCRL2, MGAT3, KRT83, ADCYAP1R1, TNFSF14, SYNGR2, SLC19A3, SDK2, RASA3, KCTD17, MYRF, PSD4, SEMA3B, DLG4,
CDK5R2, ABCG4, POLH, MYO1A, CDH22, SHARPIN, MAP1LC3C, CYP2W1, ZNF286A, SCN3B, HRAS, ARFIP2, ARL4D, GLI1, FAM30A, CDX1, VIL1, CACNB3, OSBPL3, ABI2, KRT8, GP1BB, PFDN6, DOK4, SLC35F6,
RAC2, CRYBB2P1, OTUB2, PITPNM1, BICD1, HMX1, AGPAT2, APOBEC3F, GTF2F1, RPL35, DCTPP1, ETV6, KLHL28, TRIM25, CTSZ, PNMT, EMD, TMEM259, HNRNPF, PPARA, ADGRF1, GLP1R, P2RX5, NADSYN1, KCNK10,
INHBB, DYRK1B, MPI, MAPK13, FSHB, RAB3A, RAB40B, TLX2, THTPA, GCNT4, UBTD1, MDFI, EPB41L1, LIMK1, UEVLD, PADI3, PICK1, RCC1, NPDC1, FOXP3, NUP210, LAMP5, PSMC3, UBE2H, INF2,
PRPF31, POF1B, LRFN3, SH3PXD2A, CTSD, SHB, PNPLA2, HRH3, P2RX4, GFM1, FAM182A, MAG, TBX6, ERF, CAPN11, ENTPD6, SOX17, IGF2-AS, CDK18, RAPGEF3, ADGRG1, PRKAG2, AKR1C3, ASRGL1, IL36RN,
CCNJL, RHBDF2, TPPP, IGSF9B, KIFC3, EEF1D, LOXL1, PPARD, IHH
